Gene list: BRD-K94012289_OSI-027_SKBR3_3_h_1.11_um
Species: Homo sapiens
Database: Harmonizome dataset LINCS L1000 CMAP Signatures of Differentially Expressed Genes for Small Molecules
Set type: small molecule perturbation
Association: gene-small molecule associations by differential expression of gene following small molecule perturbation
Measurement: gene expression by L1000 assay

Increased expression (32):
- CST6 (cystatin E/M)
- CXCL5 (C-X-C motif chemokine ligand 5)
- CCL20 (C-C motif chemokine ligand 20)
- FYN (FYN proto-oncogene, Src family tyrosine kinase)
- RRAS2 (RAS related 2)
- LGALS1 (galectin 1)
- HEY1 (hes related family bHLH transcription factor with YRPW motif 1)
- NTRK2 (neurotrophic receptor tyrosine kinase 2)
- RGS10 (regulator of G protein signaling 10)
- SERPINA3 (serpin family A member 3)
- MAMLD1 (mastermind like domain containing 1)
- GRB7 (growth factor receptor bound protein 7)
- SPP1 (secreted phosphoprotein 1)
- KCNJ16 (potassium inwardly rectifying channel subfamily J member 16)
- SNAP25 (synaptosome associated protein 25)
- ROBO1 (roundabout guidance receptor 1)
- NIBAN1 (niban apoptosis regulator 1)
- 1060P11.3
- AQP1 (aquaporin 1 (Colton blood group))
- CXCL8 (C-X-C motif chemokine ligand 8)
- PIK3IP1 (phosphoinositide-3-kinase interacting protein 1)
- TSPAN4 (tetraspanin 4)
- NR2F2 (nuclear receptor subfamily 2 group F member 2)
- GATA3 (GATA binding protein 3)
- RORA (RAR related orphan receptor A)
- NEFL (neurofilament light chain)
- DCLK1 (doublecortin like kinase 1)
- PDGFC (platelet derived growth factor C)
- LSM5 (LSM5 homolog, U6 small nuclear RNA and mRNA degradation associated)
- SESN1 (sestrin 1)
- MGP (matrix Gla protein)
- IL6 (interleukin 6)

Decreased expression (26):
- SELENOP (selenoprotein P)
- TRIM36 (tripartite motif containing 36)
- ALDH3A2 (aldehyde dehydrogenase 3 family member A2)
- HSPA1A (heat shock protein family A (Hsp70) member 1A)
- FOS (Fos proto-oncogene, AP-1 transcription factor subunit)
- JADE2 (jade family PHD finger 2)
- PLAC8 (placenta associated 8)
- HPGD (15-hydroxyprostaglandin dehydrogenase)
- CASP10 (caspase 10)
- TLR4 (toll like receptor 4)
- DPYD (dihydropyrimidine dehydrogenase)
- HEPH (hephaestin)
- CDC25A (cell division cycle 25A)
- PCK1 (phosphoenolpyruvate carboxykinase 1)
- PRKCI (protein kinase C iota)
- PXDN (peroxidasin)
- GPATCH8 (G-patch domain containing 8)
- ADRB2 (adrenoceptor beta 2)
- S100A7 (S100 calcium binding protein A7)
- HP (haptoglobin)
- EREG (epiregulin)
- MBP (myelin basic protein)
- CDK2AP1 (cyclin dependent kinase 2 associated protein 1)
- EIF5 (eukaryotic translation initiation factor 5)
- PMM2 (phosphomannomutase 2)
- SCD (stearoyl-CoA desaturase)
